Organism: Homo sapiens
Source: Harmonizome dataset CMAP Signatures of Differentially Expressed Genes for Small Molecules
Set type: small molecule perturbation
Association: gene-small molecule associations by differential expression of gene following small molecule perturbation
Measurement: gene expression by microarray

Increased expression (98):
- LMF2 (lipase maturation factor 2)
- GAP43 (growth associated protein 43)
- AQP3 (aquaporin 3 (Gill blood group))
- LARP7 (La ribonucleoprotein 7, transcriptional regulator)
- TSC22D2 (TSC22 domain family member 2)
- IL11 (interleukin 11)
- DCAF11 (DDB1 and CUL4 associated factor 11)
- MCM3AP (minichromosome maintenance complex component 3 associated protein)
- LGALS2 (galectin 2)
- MAPK11 (mitogen-activated protein kinase 11)
- TRIM66 (tripartite motif containing 66)
- ADCK2 (aarF domain containing kinase 2)
- AKAP7 (A-kinase anchoring protein 7)
- TAS2R1 (taste 2 receptor member 1)
- SPOCK2 (SPARC (osteonectin), cwcv and kazal like domains proteoglycan 2)
- GLUL (glutamate-ammonia ligase)
- AGMAT (agmatinase (putative))
- TUBA3C (tubulin alpha 3c)
- ROCK2 (Rho associated coiled-coil containing protein kinase 2)
- RTEL1 (regulator of telomere elongation helicase 1)
- AK2 (adenylate kinase 2)
- MAPKAPK2 (MAPK activated protein kinase 2)
- MRTFA (myocardin related transcription factor A)
- GMPR (guanosine monophosphate reductase)
- EFNB3 (ephrin B3)
- PER1 (period circadian regulator 1)
- PLCL2 (phospholipase C like 2)
- KLHL22 (kelch like family member 22)
- ITPR1 (inositol 1,4,5-trisphosphate receptor type 1)
- TCP11L1 (t-complex 11 like 1)
- CD6 (CD6 molecule)
- SRC (SRC proto-oncogene, non-receptor tyrosine kinase)
- CEP164 (centrosomal protein 164)
- MSI1 (musashi RNA binding protein 1)
- CLTA (clathrin light chain A)
- THAP3 (THAP domain containing 3)
- ICOS (inducible T cell costimulator)
- JAM3 (junctional adhesion molecule 3)
- CALD1 (caldesmon 1)
- ST6GAL1 (ST6 beta-galactoside alpha-2,6-sialyltransferase 1)
- CAMK2A (calcium/calmodulin dependent protein kinase II alpha)
- FGF13 (fibroblast growth factor 13)
- TOX4 (TOX high mobility group box family member 4)
- MAOB (monoamine oxidase B)
- C19orf73 (chromosome 19 open reading frame 73)
- CNOT4 (CCR4-NOT transcription complex subunit 4)
- CCRL2 (C-C motif chemokine receptor like 2)
- LONRF3 (LON peptidase N-terminal domain and ring finger 3)
- TLE4 (TLE family member 4, transcriptional corepressor)
- WDR62 (WD repeat domain 62)
- SH3BP2 (SH3 domain binding protein 2)
- SCARB1 (scavenger receptor class B member 1)
- TMPRSS2 (transmembrane serine protease 2)
- SGCD (sarcoglycan delta)
- PLAUR (plasminogen activator, urokinase receptor)
- TFEB (transcription factor EB)
- NSD2 (nuclear receptor binding SET domain protein 2)
- NEDD4L (NEDD4 like E3 ubiquitin protein ligase)
- DNAJB4 (DnaJ heat shock protein family (Hsp40) member B4)
- MST1L (macrophage stimulating 1 like (pseudogene))
- SPO11 (SPO11 initiator of meiotic double strand breaks)
- NR3C1 (nuclear receptor subfamily 3 group C member 1)
- SIPA1 (signal-induced proliferation-associated 1)
- KATNB1 (katanin regulatory subunit B1)
- FBXO4 (F-box protein 4)
- PDLIM7 (PDZ and LIM domain 7)
- PMS2P2 (PMS1 homolog 2, mismatch repair system component pseudogene 2)
- CACNA2D1 (calcium voltage-gated channel auxiliary subunit alpha2delta 1)
- VCAN (versican)
- ARHGEF4 (Rho guanine nucleotide exchange factor 4)
- PTPN11 (protein tyrosine phosphatase non-receptor type 11)
- LIN7A (lin-7 cell polarity scaffold A)
- KCNJ15 (potassium inwardly rectifying channel subfamily J member 15)
- RPS4Y1 (ribosomal protein S4 Y-linked 1)
- IRGC (immunity related GTPase cinema)
- ARHGDIA (Rho GDP dissociation inhibitor alpha)
- PRELID3A (PRELI domain containing 3A)
- GRIK2 (glutamate ionotropic receptor kainate type subunit 2)
- CSPP1 (centrosome and spindle pole associated protein 1)
- TAF1C (TATA-box binding protein associated factor, RNA polymerase I subunit C)
- ZNF280A (zinc finger protein 280A)
- MX1 (MX dynamin like GTPase 1)
- SWAP70 (switching B cell complex subunit SWAP70)
- ATG3 (autophagy related 3)
- RRP12 (ribosomal RNA processing 12 homolog)
- CCDC71 (coiled-coil domain containing 71)
- SLC24A3 (solute carrier family 24 member 3)
- CDADC1 (cytidine and dCMP deaminase domain containing 1)
- USP46 (ubiquitin specific peptidase 46)
- GREB1 (growth regulating estrogen receptor binding 1)
- KRIT1 (KRIT1 ankyrin repeat containing)
- MIP (major intrinsic protein of lens fiber)
- MAP2K5 (mitogen-activated protein kinase kinase 5)
- INCENP (inner centromere protein)
- ZNF749 (zinc finger protein 749)
- TRIL (TLR4 interactor with leucine rich repeats)
- ALS2CL (ALS2 C-terminal like)
- KIR2DS1 (killer cell immunoglobulin like receptor, two Ig domains and short cytoplasmic tail 1)

Decreased expression (98):
- ADGRG2 (adhesion G protein-coupled receptor G2)
- ADM (adrenomedullin)
- AMH (anti-Mullerian hormone)
- ANXA2P3 (annexin A2 pseudogene 3)
- APLP1 (amyloid beta precursor like protein 1)
- ARHGEF5 (Rho guanine nucleotide exchange factor 5)
- BCAS1 (brain enriched myelin associated protein 1)
- BTBD2 (BTB domain containing 2)
- C8ORF60
- CCDC9 (coiled-coil domain containing 9)
- CDKN2AIP (CDKN2A interacting protein)
- CEP97 (centrosomal protein 97)
- CFAP44 (cilia and flagella associated protein 44)
- COX6A2 (cytochrome c oxidase subunit 6A2)
- CPSF7 (cleavage and polyadenylation specific factor 7)
- DDIT3 (DNA damage inducible transcript 3)
- DHRS7B (dehydrogenase/reductase 7B)
- DNAH17 (dynein axonemal heavy chain 17)
- DOCK4 (dedicator of cytokinesis 4)
- DSCAM (DS cell adhesion molecule)
- EPHA2 (EPH receptor A2)
- ERCC6 (ERCC excision repair 6, chromatin remodeling factor)
- FAAH (fatty acid amide hydrolase)
- FAM131A (family with sequence similarity 131 member A)
- FAM169A (family with sequence similarity 169 member A)
- FBXO31 (F-box protein 31)
- FKBP1B (FKBP prolyl isomerase 1B)
- FLT4 (fms related receptor tyrosine kinase 4)
- FUZ (fuzzy planar cell polarity protein)
- GADD45G (growth arrest and DNA damage inducible gamma)
- GNB1L (G protein subunit beta 1 like)
- GPR3 (G protein-coupled receptor 3)
- GPRIN2 (G protein regulated inducer of neurite outgrowth 2)
- GRPR (gastrin releasing peptide receptor)
- GSTP1 (glutathione S-transferase pi 1)
- GTF2I (general transcription factor IIi)
- HAMP (hepcidin antimicrobial peptide)
- HIRA (histone cell cycle regulator)
- HIVEP3 (HIVEP zinc finger 3)
- HOXA4 (homeobox A4)
- HSPA2 (heat shock protein family A (Hsp70) member 2)
- IGSF1 (immunoglobulin superfamily member 1)
- KCNS1 (potassium voltage-gated channel modifier subfamily S member 1)
- KLHL25 (kelch like family member 25)
- LIME1 (Lck interacting transmembrane adaptor 1)
- LMTK1 (lemur tail kinase 1)
- LOC730101 (uncharacterized LOC730101)
- LOXL3 (lysyl oxidase like 3)
- LPXN (leupaxin)
- LZTS3 (leucine zipper tumor suppressor family member 3)
- MBTD1 (mbt domain containing 1)
- MBTPS2 (membrane bound transcription factor peptidase, site 2)
- METTL25B (methyltransferase like 25B)
- MICOS10P1 (MICOS10 pseudogene 1)
- MTA2 (metastasis associated 1 family member 2)
- MTNAP1 (mitochondrial nucleoid associated protein 1)
- MYO1E (myosin IE)
- N4BP3 (NEDD4 binding protein 3)
- NLGN1 (neuroligin 1)
- NPTX1 (neuronal pentraxin 1)
- OLFML2A (olfactomedin like 2A)
- PDE6B (phosphodiesterase 6B)
- PDE8B (phosphodiesterase 8B)
- PDK1 (pyruvate dehydrogenase kinase 1)
- PHACTR4 (phosphatase and actin regulator 4)
- PIGQ (phosphatidylinositol glycan anchor biosynthesis class Q)
- PLCB3 (phospholipase C beta 3)
- PTDSS2 (phosphatidylserine synthase 2)
- PTPN14 (protein tyrosine phosphatase non-receptor type 14)
- RAB3IL1 (RAB3A interacting protein like 1)
- RAB5B (RAB5B, member RAS oncogene family)
- RFTN1 (raftlin, lipid raft linker 1)
- RHBG (Rh family B glycoprotein)
- RNF122 (ring finger protein 122)
- RNF39 (ring finger protein 39)
- RNPEPL1 (arginyl aminopeptidase like 1)
- RPL10L (ribosomal protein L10 like)
- RPRD2 (regulation of nuclear pre-mRNA domain containing 2)
- SEC14L5 (SEC14 like lipid binding 5)
- SECTM1 (secreted and transmembrane 1)
- SRD5A3 (steroid 5 alpha-reductase 3)
- STK25 (serine/threonine kinase 25)
- SUGP1 (SURP and G-patch domain containing 1)
- TEX30 (testis expressed 30)
- TIMM50 (translocase of inner mitochondrial membrane 50)
- TNKS2 (tankyrase 2)
- TRIM25 (tripartite motif containing 25)
- TRMT2A (tRNA methyltransferase 2A)
- USP5 (ubiquitin specific peptidase 5)
- VGF (VGF nerve growth factor inducible)
- ZDHHC11 (zDHHC palmitoyltransferase 11)
- ZFAND3 (zinc finger AN1-type containing 3)
- ZFHX2 (zinc finger homeobox 2)
- ZNF136 (zinc finger protein 136)
- ZNF248 (zinc finger protein 248)
- ZNF446 (zinc finger protein 446)
- ZNF675 (zinc finger protein 675)
- ZNF862 (zinc finger protein 862)

Gene list: trapidil-6515
